Organism: Homo sapiens
Source: Harmonizome dataset DeepCoverMOA Drug Mechanisms of Action
Set type: drug perturbation
Association: gene-small molecule associations by differential expression of gene following small molecule perturbation
Measurement: protein expression by mass spectrometry

High expression (99):
- CCDC158 (coiled-coil domain containing 158)
- CYP1A1 (cytochrome P450 family 1 subfamily A member 1)
- MARCKSL1 (MARCKS like 1)
- RPS25 (ribosomal protein S25)
- MARCKS (myristoylated alanine rich protein kinase C substrate)
- ABCF1 (ATP binding cassette subfamily F member 1)
- SP100 (SP100 nuclear body protein)
- GREB1 (growth regulating estrogen receptor binding 1)
- CD63 (CD63 molecule)
- CEMIP (cell migration inducing hyaluronidase 1)
- TTC14 (tetratricopeptide repeat domain 14)
- GATA2 (GATA binding protein 2)
- SYTL2 (synaptotagmin like 2)
- HNRNPU (heterogeneous nuclear ribonucleoprotein U)
- TSPAN3 (tetraspanin 3)
- ZNF385A (zinc finger protein 385A)
- ADGRL1 (adhesion G protein-coupled receptor L1)
- CCN3 (cellular communication network factor 3)
- RPL26 (ribosomal protein L26)
- DDIT4 (DNA damage inducible transcript 4)
- MZT2B (mitotic spindle organizing protein 2B)
- CDK6 (cyclin dependent kinase 6)
- GLI2 (GLI family zinc finger 2)
- MSX1 (msh homeobox 1)
- ZNF503 (zinc finger protein 503)
- KDF1 (keratinocyte differentiation factor 1)
- S100A4 (S100 calcium binding protein A4)
- GMCL2 (germ cell-less 2, spermatogenesis associated)
- CBX3 (chromobox 3)
- ARID5B (AT-rich interaction domain 5B)
- S100A6 (S100 calcium binding protein A6)
- GALNT5 (polypeptide N-acetylgalactosaminyltransferase 5)
- CDC37 (cell division cycle 37, HSP90 cochaperone)
- L1CAM (L1 cell adhesion molecule)
- TFAP2A (transcription factor AP-2 alpha)
- TUBB (tubulin beta class I)
- NDRG2 (NDRG family member 2)
- PCSK9 (proprotein convertase subtilisin/kexin type 9)
- MAN1A1 (mannosidase alpha class 1A member 1)
- CCDC82 (coiled-coil domain containing 82)
- FBXL6 (F-box and leucine rich repeat protein 6)
- CCNQ (cyclin Q)
- AJUBA (ajuba LIM protein)
- MLXIPL (MLX interacting protein like)
- AMOT (angiomotin)
- CDKN1A (cyclin dependent kinase inhibitor 1A)
- CMTM4 (CKLF like MARVEL transmembrane domain containing 4)
- ATF3 (activating transcription factor 3)
- CETN1 (centrin 1)
- MAST2 (microtubule associated serine/threonine kinase 2)
- RBP1 (retinol binding protein 1)
- DHFR (dihydrofolate reductase)
- TFAP2C (transcription factor AP-2 gamma)
- RPL27 (ribosomal protein L27)
- NEBL (nebulette)
- ORC1 (origin recognition complex subunit 1)
- MAST1 (microtubule associated serine/threonine kinase 1)
- F2RL1 (F2R like trypsin receptor 1)
- PLPP2 (phospholipid phosphatase 2)
- TRIML2 (tripartite motif family like 2)
- C7 (complement C7)
- WDR6 (WD repeat domain 6)
- RASAL1 (RAS protein activator like 1)
- RHOA (ras homolog family member A)
- EHF (ETS homologous factor)
- CLTCL1 (clathrin heavy chain like 1)
- RETSAT (retinol saturase)
- DHRS11 (dehydrogenase/reductase 11)
- ALG12 (ALG12 alpha-1,6-mannosyltransferase)
- FTSJ1 (FtsJ RNA 2'-O-methyltransferase 1)
- DUSP22 (dual specificity phosphatase 22)
- NADSYN1 (NAD synthetase 1)
- PTPRD (protein tyrosine phosphatase receptor type D)
- PRELID1 (PRELI domain containing 1)
- TTPA (alpha tocopherol transfer protein)
- PCBP4 (poly(rC) binding protein 4)
- EXD2 (exonuclease 3'-5' domain containing 2)
- TRAF3IP2 (TRAF3 interacting protein 2)
- MSX2 (msh homeobox 2)
- ALK (ALK receptor tyrosine kinase)
- ELF3 (E74 like ETS transcription factor 3)
- KLF3 (KLF transcription factor 3)
- FAM133B (family with sequence similarity 133 member B)
- CFL1 (cofilin 1)
- PEBP1 (phosphatidylethanolamine binding protein 1)
- SEC24D (SEC24 homolog D, COPII component)
- RNF17 (ring finger protein 17)
- DENND4A (DENN domain containing 4A)
- PDE5A (phosphodiesterase 5A)
- ENTPD2 (ectonucleoside triphosphate diphosphohydrolase 2)
- ZNF827 (zinc finger protein 827)
- ZC4H2 (zinc finger C4H2-type containing)
- TMC4 (transmembrane channel like 4)
- CCNE2 (cyclin E2)
- TNS3 (tensin 3)
- KLF13 (KLF transcription factor 13)
- ESPN (espin)
- ADAMTS7 (ADAM metallopeptidase with thrombospondin type 1 motif 7)
- ASIC1 (acid sensing ion channel subunit 1)

Low expression (100):
PRKCD, RIPK4, TPK1, WNT16, EID2, ABHD4, SERPINE1, PRKCQ, AXL, LRP12, PRKCE, MT2A, AHR, ONECUT3, TACSTD2, TNFRSF6B, BORA, GRAMD2A, SPRY4, CLDN3, GRB7, DUSP4, DKK1, ZRANB1, JUNB,
PRKCA, CALCOCO1, DUSP5, RTN2, DGKD, ZNF740, SMG9, UPP1, MLPH, FTL, AMPD1, SGMS2, TNFRSF12A, METTL6, ARHGEF35, ZMYND19, ELFN1, CORO2B, APOBEC3B, FOSB, PPP1R2B, RNF135, CENPO, DUOX1, NRP1,
PNPLA2, TRAK2, TCAIM, RYK, CDC6, DIP2B, CYP24A1, ITGA6, GPRC5A, ENC1, SERPINB8, MAGI1, WDR45, F8, CST6, TBC1D8, STX1A, SYTL3, SEC14L1, IKZF5, GJB3, DUSP6, CTSL, PHLDA2, HS3ST1,
ZNF12, LINS1, EGR1, CPTP, CNTNAP3, ERRFI1, BCAR3, RPGR, BRWD1, PRKCB, PTBP1, ARHGEF4, EPS8, MEGF6, SP110, TNS4, CEP97, NT5E, SLC7A2, IFITM3, COQ8A, F3, EAPP, MYT1L, C1orf122

Set: Sotrastaurin
Link: https://pubchem.ncbi.nlm.nih.gov/compound/10296883
